Gene set: BRD-K25737009_-666_EFO27_6.0_h_40.0_um
Species: Homo sapiens
Database: Harmonizome dataset LINCS L1000 CMAP Signatures of Differentially Expressed Genes for Small Molecules
Set type: small molecule perturbation
Association: gene-small molecule associations by differential expression of gene following small molecule perturbation
Measurement: gene expression by L1000 assay

Increased expression (85):
1060P11.3, ADRB2, AKR1B10, AKR1C1, AKR1C2, AKR1C3, ALDH1A3, ANXA1, ARHGEF2, ASNS, ATF3, ATF4, ATP2A2, ATP2B1, BAG3, CBS, CD55, CDC50B, CDKN1A, CEBPG, CHAC1, CHIC2, CPE, CXCL2, DDIT3,
DDIT4, DHRS9, DNAJB9, DUSP6, EGFR, EIF4EBP1, EMP1, EPS8, F2RL1, GARS1, GFPT1, GTPBP2, HBEGF, HERPUD1, HMOX1, HSPA6, IL6R, INPP4B, IRS2, ITCH, ITM2C, KCNK1, KLF4, KRT17, KRT6A,
LAMB3, LARP6, LCN2, LRRFIP1, MAP7, MIR22HG, MUC4, PCK2, PHGDH, PMAIP1, PPP1R15A, PSAT1, RPP38, RRP12, S100P, SERPINB2, SLC1A4, SLC38A1, SLC3A2, SLC7A11, SNHG32, SPATS2L, STC2, TAF1D, TASOR2,
TRAF4, TRAM1, TRIB3, TSC22D3, UGDH, UPP1, VEGFA, VNN1, WAC, XBP1

Decreased expression (63):
AMIGO2, B3GNT1, BEX3, C1QB, C1R, C1S, CAV1, CCL5, CCL8, CCN1, CCND2, CD59, CEACAM1, CLU, COL4A2, CSF2RB, CST1, CST4, CXCL11, CXCL14, CXCL9, DDX3Y, DLK1, EFEMP1, FHOD3,
FLRT2, FZD7, GAS2L1, GJA1, GNLY, GZMA, GZMB, GZMK, HSDL2, KIF20A, LAPTM4B, MMP12, NEK2, NFE2L3, NR2F1, PBX1, PBX3, PDE4B, PDGFA, PLEK, POLR2L, PRKAR2B, PTCH1, RBP1, REG3A,
RPS4Y1, RRM2, S100A8, SFRP1, SLC5A6, SNX10, SRGN, SYNM, TNFSF10, TOX3, TSPAN4, TUBB, ZNF586
